LJP006 BT20 24H-A443654-0.37
Homo sapiens, Enrichr library LINCS L1000 Chem Pert

Set type: genes differentially expressed after treatment with a drug or compound
Resource: https://clue.io/

Up-regulated or higher (164):
CPE, SCAND1, TSPAN7, SERINC1, LPAR6, TNFAIP8, SPON1, TSPYL4, NACA, SEPTIN6, SCG5, CCL20, NUP58, TXNL4B, SLC35G2, EAPP, CA1, NGDN, LGALS8, H2BC5, FOLR1, PBX3, ZBTB18, CCDC93, LOC339290,
AKAP8L, SUV39H1, CXCL13, MXRA7, LBH, FLRT2, PCBP2, RESF1, MYO5C, A2M, TNFSF10, CD44, STK17A, JAM2, EREG, CD74, ARPP19, TGFB1I1, BCL6, FCGBP, RCBTB2, RASA4, H1-0, HLA-DRA, PTHLH,
H1-2, HPSE, TIMP3, ANKRD10, PLPBP, KLHL21, ITGA7, FAM110B, MAB21L1, MT1G, ZNF264, AGT, HHEX, NEFL, SERPINB2, SPRY1, SIAH2, HSD17B11, MXRA5, ITM2A, CTSB, DAD1, RARRES2, CCNL2, JMJD1C,
INSR, PDCD4, FOXJ3, JMJD6, AQP8, ENO2, SYBU, GOLGA8A, UBR7, RNF144A, DNAJC12, BEX1, PLTP, STK38L, ABHD4, COL15A1, RPL28, FMOD, TNFSF4, RSL1D1, RTN1, NPIPB3, KCTD12, USP36, F13A1,
OLFML2A, MXI1, RPL31, RNF138, DNTTIP2, ATP6V0E2, DUSP4, PEG10, CXCL10, WT1, MOAP1, EIF4B, CHERP, GPM6B, PELI2, NISCH, RPS4Y1, PEG3, ESR1, KLF10, FN1, FNBP4, RNMT, MT1E, ALB,
CXCL9, SUPT4H1, SAMD4A, MAST4, CXCL8, MT1H, EZH2, PRELP, TPP1, ITPRID2, RAP1GAP2, SERPINF1, APOD, MT1X, BTG3, ZNF91, CA2, IGFBP3, H2BC12, IL17RB, MAFB, KDSR, SOD2, PARP2, AKR7A3,
GOLGA8B, MAP2, C3, SPRY2, DDX3Y, PMAIP1, SFRP1, IRS2, SELENOP, SLC7A8, EIF1AY, KHDC4, DCX, GLUL

Down-regulated or lower (124):
- COTL1 (coactosin like F-actin binding protein 1)
- HSPA8 (heat shock protein family A (Hsp70) member 8)
- PFKP (phosphofructokinase, platelet)
- DAPK1 (death associated protein kinase 1)
- SLC16A3 (solute carrier family 16 member 3)
- CLDN3 (claudin 3)
- IFI35 (interferon induced protein 35)
- CCT7 (chaperonin containing TCP1 subunit 7)
- HSPD1 (heat shock protein family D (Hsp60) member 1)
- MAL (mal, T cell differentiation protein (MAL blood group))
- TOX3 (TOX high mobility group box family member 3)
- BASP1 (brain abundant membrane attached signal protein 1)
- C6orf62 (chromosome 6 open reading frame 62)
- NPR3 (natriuretic peptide receptor 3)
- TMSB15A (thymosin beta 15A)
- TUSC3 (tumor suppressor candidate 3)
- FDFT1 (farnesyl-diphosphate farnesyltransferase 1)
- WFDC1 (WAP four-disulfide core domain 1)
- NIT2 (nitrilase family member 2)
- ANXA7 (annexin A7)
- ELF3 (E74 like ETS transcription factor 3)
- ID1 (inhibitor of DNA binding 1)
- SDC1 (syndecan 1)
- HSPB1 (heat shock protein family B (small) member 1)
- VCP (valosin containing protein)
- PSMD4 (proteasome 26S subunit ubiquitin receptor, non-ATPase 4)
- STAT1 (signal transducer and activator of transcription 1)
- WNT5A (Wnt family member 5A)
- CYP1B1 (cytochrome P450 family 1 subfamily B member 1)
- PSMB8 (proteasome 20S subunit beta 8)
- COMT (catechol-O-methyltransferase)
- CIRBP (cold inducible RNA binding protein)
- ALCAM (activated leukocyte cell adhesion molecule)
- KRT15 (keratin 15)
- ELF5 (E74 like ETS transcription factor 5)
- CAPN2 (calpain 2)
- TPM1 (tropomyosin 1)
- HMMR (hyaluronan mediated motility receptor)
- PCCB (propionyl-CoA carboxylase subunit beta)
- HACD1 (3-hydroxyacyl-CoA dehydratase 1)
- DZIP3 (DAZ interacting zinc finger protein 3)
- LIMCH1 (LIM and calponin homology domains 1)
- PLK1 (polo like kinase 1)
- TAGLN2 (transgelin 2)
- SVIL (supervillin)
- PSMA7 (proteasome 20S subunit alpha 7)
- FA2H (fatty acid 2-hydroxylase)
- ELAVL1 (ELAV like RNA binding protein 1)
- SLC37A4 (solute carrier family 37 member 4)
- TACSTD2 (tumor associated calcium signal transducer 2)
- PPA2 (inorganic pyrophosphatase 2)
- FLRT3 (fibronectin leucine rich transmembrane protein 3)
- ADSL (adenylosuccinate lyase)
- PPIC (peptidylprolyl isomerase C)
- ODC1 (ornithine decarboxylase 1)
- AQP3 (aquaporin 3 (Gill blood group))
- FHL2 (four and a half LIM domains 2)
- AURKA (aurora kinase A)
- PSIP1 (PC4 and SRSF1 interacting protein 1)
- SPA17 (sperm autoantigenic protein 17)
- EEF1A2 (eukaryotic translation elongation factor 1 alpha 2)
- FBN1 (fibrillin 1)
- DYNLT1 (dynein light chain Tctex-type 1)
- BAG2 (BAG cochaperone 2)
- HOXC6 (homeobox C6)
- ERBB2 (erb-b2 receptor tyrosine kinase 2)
- S100A11 (S100 calcium binding protein A11)
- DSP (desmoplakin)
- GYG1 (glycogenin 1)
- CCNB2 (cyclin B2)
- FZD7 (frizzled class receptor 7)
- CCNA2 (cyclin A2)
- MLF1 (myeloid leukemia factor 1)
- SLC4A4 (solute carrier family 4 member 4)
- PSMB6 (proteasome 20S subunit beta 6)
- TOP2A (DNA topoisomerase II alpha)
- NR2F1 (nuclear receptor subfamily 2 group F member 1)
- SPINT2 (serine peptidase inhibitor, Kunitz type 2)
- RAB25 (RAB25, member RAS oncogene family)
- LGR5 (leucine rich repeat containing G protein-coupled receptor 5)
- MYOF (myoferlin)
- PIN1 (peptidylprolyl cis/trans isomerase, NIMA-interacting 1)
- B9D1 (B9 domain containing 1)
- IDH2 (isocitrate dehydrogenase (NADP(+)) 2)
- APOBEC3B (apolipoprotein B mRNA editing enzyme catalytic subunit 3B)
- NMI (N-myc and STAT interactor)
- KRT20 (keratin 20)
- UQCRC2 (ubiquinol-cytochrome c reductase core protein 2)
- NEK2 (NIMA related kinase 2)
- GALE (UDP-galactose-4-epimerase)
- KIF20A (kinesin family member 20A)
- GTF2A2 (general transcription factor IIA subunit 2)
- LBR (lamin B receptor)
- SKIC8 (SKI8 subunit of superkiller complex)
- HOXC10 (homeobox C10)
- PPIB (peptidylprolyl isomerase B)
- SH3BP5 (SH3 domain binding protein 5)
- TMEM47 (transmembrane protein 47)
- ENC1 (ectodermal-neural cortex 1)
- ANXA6 (annexin A6)
- PPIE (peptidylprolyl isomerase E)
- LAPTM4B (lysosomal protein transmembrane 4 beta)
- S100A9 (S100 calcium binding protein A9)
- SEMA3C (semaphorin 3C)
- PDXK (pyridoxal kinase)
- PLSCR3 (phospholipid scramblase 3)
- TRIM16 (tripartite motif containing 16)
- SRGN (serglycin)
- ANXA4 (annexin A4)
- ERAP2 (endoplasmic reticulum aminopeptidase 2)
- PSMB10 (proteasome 20S subunit beta 10)
- DBI (diazepam binding inhibitor, acyl-CoA binding protein)
- NR2F6 (nuclear receptor subfamily 2 group F member 6)
- S100A8 (S100 calcium binding protein A8)
- GLO1 (glyoxalase I)
- S100A7 (S100 calcium binding protein A7)
- CD24 (CD24 molecule)
- RAD23B (RAD23 nucleotide excision repair protein B)
- ENO1 (enolase 1)
- RARRES1 (retinoic acid receptor responder 1)
- PDLIM2 (PDZ and LIM domain 2)
- CSRP1 (cysteine and glycine rich protein 1)
- DMAC2L (distal membrane arm assembly component 2 like)
- FNDC3B (fibronectin type III domain containing 3B)
